Set: Ahnak KO mouse GSE37218 sample 2510
Species: Mus musculus
Database: Enrichr library Gene Perturbations from GEO
Study: GSE37218
Set type: genes differentially expressed after knockdown, knockout, mutation or overexpression of the named gene
Resource: http://www.ncbi.nlm.nih.gov/geo/

Up-regulated or higher (203):
Arhgef26, Ankrd45, Cish, H2-Q10, Pou3f3, Gpd2, Sorl1, Chchd10, Slc2a5, Tnfaip6, Gm5114, Bcar3, Ptch1, Rgs16, Or6z6, Rab25, Pls1, Aldh4a1, Peli1, Sntn, Rbm11, Slc25a1, Nr1d1, Ttc21a, Rgs7,
Angptl1, Vtn, Sfrp4, Plekha6, Scg3, Hcar1, Or11g2, H2-Ea, Ppih, Mgam, Fap, Elovl6, Arhgef38, Nat8l, Plekhg6, Cox6a2, Adra1d, Hpd, Hydin, Col14a1, Cpa3, Tkt, Slc6a15, Egfl6, Serpinb1b,
Mup4, Prnd, H2-T24, Pth1r, Myoc, Hnf4a, Pyroxd2, Rn4.5s, Ptges, Bhlhe40, Postn, Lrrc61, C8g, Prune2, Peg10, Adamtsl3, Snord15a, Gm266, Acsm3, Ide, Snora52, Ar, Mgst2, Snora7a, Morn4,
Dusp4, L1td1, Aldob, Enpep, Fam13a, Hoxb8, Gfod2, Mrgprg, Fam216b, Gm20854, Vmn2r42, Oscp1, Sprr1b, Tmem79, Slc22a23, Zyg11a, Kng2, Wnk2, Tspan18, Acly, 1700120K04Rik, Rny3, Golga7b, Cox8b, Dnajc28,
Or10a49, Vaultrc5, Vegfa, St3gal4, 1700028J19Rik, Pramel27, Prr5l, Fam167a, Rbp7, Spata18, Ccn3, Celsr1, Clmp, Ehhadh, Tmem100, Thap2, Aif1l, Folr1, Rgs5, Cadm3, Snord3b4, Stmnd1, Dnah12, Adap1, Ednra,
Chad, Keg1, Naaladl2, Spag6, Acaca, Rnu2-10, Tm7sf2, Eno4, Gys2, Snord16a, Defb2, Mup7, Fam177a2, Rbm38, Csf2rb, Nmrk1, Dnah9, Rnase2a, Unc5a, Ccl11, Trem2, Defa25, Rasl11b, Itih4, Slc5a6,
Slc15a2, Sfrp2, Parm1, Plppr1, Tmco6, Pecr, Mcpt4, Pianp, Cfi, Saxo4, Net1, Celsr2, Bcl6b, Paqr9, Elovl7, Cdkn1c, Snora16a, Abcg8, Snord33, Fam81a, Eif1ad15, Pcsk6, Pdk1, Cfap95, Syne3,
Mycl, Sertad4b, Bglap, Dio1, Slc43a1, B4galt1, Ndufs6, Unc5cl, Vmn1r152, Zfand4, Hcar2, Fbp1, Dmrt2, Aadac, Tppp3, Pcdh18, Dusp23, Rhbg, Acss2, Bmp3, Or5t15, Or2a57, Sack1a, Or6c8, Lgr4,
Slc6a17, LOC100048884, Gm5176

Down-regulated or lower (397):
1700091H14Rik, 2010016I18Rik, 4632427E13Rik, 4930578G10Rik, 9130008F23Rik, 9330159F19Rik, Abca5, Abhd16b, Ackr4, Acta1, Actn3, Adam8, Adamts15, Adap2, AF251705, Afg2a, Ahnak, AI503316, Akap8, Alas2, Aldh1a1, Aldh1a2, Alkal2, Amd2, Aox3,
Apobec1, Apobec3, Apod, Arg1, Arhgdib, Arl4a, Arrdc2, Arrdc3, Art2b, Arxes1, Asb12, Atl2, Atp10d, Atp6v0d2, Atp8b4, Atxn3, Avpr1a, Axin2, BC005685, BC018473, BC035947, Bcl6, Bmp2, Bmper, Boc,
Btg2, C4a, C4b, C6, C9orf72, Ca1, Cables2, Cacna2d1, Casq1, Ccbe1, Ccdc9b, Ccl12, Ccl21f, Ccl3, Ccl8, Ccl9, Ccn1, Ccn2, Ccr2, Ccr5, Ccr7, Cd2, Cd200r1, Cd209f, Cd209g,
Cd226, Cd3g, Cd52, Cd5l, Cd79a, Cdkn1a, Cdsn, Cebpd, Chst4, Cilp, Clec12a, Clec4a2, Clec4a3, Clec4n, Clk1, Col6a5, Colec12, Cpe, Cpeb2, Cphx1, Cpxm1, Crisp2, Ctss, Cxcl10, Cxcl13,
Cyp2b10, Cytip, D17H6S56E-5, D230041D01Rik, Ddit4, Ddx17, Defa31, Depp1, Doc2b, Dpep2, Dusp1, Dusp10, E230001N04Rik, E330013P04Rik, Ear12, Edn1, Egr1, Egr2, Eln, Erdr1x, Errfi1, Fam107a, Fam110c, Fcrl2, Fgl2,
Fhl2, Fkbp5, Fmo2, Fmo3, Fos, Fyb1, Fyb2, G730007D18Rik, Gadd45g, Galnt7, Gbp8, Gdap10, Gdf10, Gdf3, Gimap3, Gm10670, Gm20747, Gm20809, Gm20852, Gm2192, Gm2237, Gm3002, Gm3020, Gm3636, Gm3892,
Gm3893, Gm5458, Gm5627, Gm5859, Gm9927, Gnao1, Gnb4, Gpnmb, Gpr65, Gramd1b, Grem2, Gria3, Gypa, H2-K2, H2ac4, H4c12, Has1, Hbb-bt, Hpgd, Hpgds, Hspb7, Ifi202b, Ifi203, Ifitm6, Igh-VX24,
Igha, Ighm, Ighv1-26, Ighv1-72, Igk-V28, Igkc, Igkj1, Igkv1-117, Igkv1-135, Igkv10-96, Igkv4-55, Igkv4-59, Igkv4-68, Igkv4-70, Igkv4-91, Igkv6-15, Igkv6-23, Igkv8-30, Igkv9-120, Igsf6, Ikzf3, Il33, Il7r, Inha, Inmt,
Insl6, Irf5, Itgax, Itgb2, Itgbl1, Jchain, Kcna5, Kcnab1, Kcnab2, Klhl29, Klhl6, Klrd1, Lair1, Ldlr, Leng8, Lilrb4a, Lilrb4b, Lipf, Lmo1, LOC100045026, LOC433053, Lrrn1, Lvrn, Lyz1, Fez1,
Malat1, Map3k6, Mark1, Mcub, Mela, Mir145a, Mir15a, Mir223, Mir27a, Mir297b, Mir29c, Mir680-1, Mir680-2, Mmp12, Mmrn1, Mpeg1, Mrgpra9, Ms4a1, Ms4a4a, Ms4a6b, Ms4a6c, Ms4a6d, Mt2, Mucl1, Mx2,
Myh9, Myo1f, Naip5, Ncf1, Nckap1l, Nfil3, Nfkbia, Niban2, Myc, Arc, Ear2, Nr4a1, Nrip1, Nsg1, Nxf3, Odf1, Ogt, Olfml3, Or8j3c, Otulinl, P2ry6, Palld, Pde11a, Pdk4, Penk, Pfkfb4,
Phtf1os, Pilra, Pisd-ps3, Pkhd1l1, Pla2g7, Plaur, Plcl1, Plcxd3, Plxnc1, Polh, Ppp1r3c, Prg4, Prpf38b, Prrg3, Psd4, Pten, Pgf, Ptgs2, Ptprc, Rab15, Rac3, Rgs1, Rhob, Zfp36, Rps13,
Rsad2, Rubcnl, S1pr3, Saa3, Scarna17, Sectm1a, Sla, Serpina3b, Serpine1, Serpine2, Sesn2, Sfrp1, Sfrp5, Sgk1, Sgo2a, Sik1, Slc10a6, Slc11a1, Slc16a12, Slc20a1, Slc25a30, Slc25a37, Slc2a13, Slc37a2, Slc38a5,
Slc4a1, Slc5a7, Slc6a4, Lat2, Smcp, Smim41, Snca, Snora24, Snord115, Snord116, Snord14e, Snord35b, Snord37, Snord49a, Snord73b, Snord87, Snord95, Snta1, Sowahc, Spaca1, Speer4d, Speer8-ps1, Spry4, Srpx2, Srrm2,
Srsf5, St3gal5, Stk26, Sucnr1, Sult1e1, Susd2, Sycp3, Syde2, Sympk, Tagap, Tbxas1, Tcf23, Tcim, Tdo2, Tent5c, Timp4, Tlr13, Tlr7, Tlr8, Tm4sf19, Tmem267, Tnfaip3, Tnip3, Trgv2, Trgv6,
Trp53inp2, Tsc22d3, Tsku, Ttpa, Txlng, Ubd, Upk1b, Vat1l, Vav1, Vcam1, Vit, Vmn1r114, Vmn1r143, Vmn1r222, Vmn1r246, Wdr19, Wfdc17, Wfdc6a, Zbtb1, Zcchc7, Zfp105
